Organism: Homo sapiens
Source: Enrichr library RNAseq Automatic GEO Signatures Human
Set type: genes differentially expressed between conditions of a GEO RNA-seq study

Up-regulated or higher (250):
CYB561D1 BASP1 HEMK1 EIF1B KLHL42 TRIM29 UBE2Q2 WASF1 DOCK4 NDRG1 RP1-152L7.5 CAPZA1 PHLDB2 SHANK2 NKD1 SGK1 PLA2G2A CKMT1B TUBA3D UHMK1 BTNL9 SLC37A4 LTBP1 NETO2 HSPB8
MAF AC255361.1 AMMECR1L DENND5B ELMOD2 KRT19 NXPE3 RP11-451G4.2 MAP7D1 BMF DUSP2 SYT4 FAM32A OSTM1 VCX COL5A1 FAT1 PABIR2 DDB1 STX3 MSRB3 POPDC1 MAN1A1 LRP11 DCPH1
SPOCK1 TNFRSF21 BMP6 PFKFB3 IQGAP2 RC3H2 GPR137B UBE2V2 BST2 CLEC7A SLC35E1 MOSPD2 RELN HDAC4 ABCC8 ANKH SLC39A9 RP11-343C2.9 CD47 CKMT1A YIPF6 MED22 SEC11C TSPAN15 SEC22C
CAMK2B SNAI2 APBA1 ZNF664 OGFOD1 STEEP1 WDTC1 C1orf21 LPXN SMCO4 RNF152 MALT1 LACTB2 KATNAL1 ENO2 HES2 REEP1 NCS1 ANKRD9 PDXK CELSR3 TMEM178B DCLK2 RETSAT BTG1
QKI RAET1L GPR157 OXCT1 TBC1D13 RHBDF1 CLGN RCOR3 NKIRAS2 HYCC2 BSN CPS1 CACNG4 MYO15B FAM110B ZCCHC2 OLFM1 RAB5A CAPN2 TAF1L GLYATL2 ULK2 TRIM56 PTPN21 ENTREP2
SUSD2 ZMIZ1 KLF13 ELF3 TMSB4X DLG5 RRAGC ACADM CLU PITPNM3 DCAF8 SPSB1 ARL4C CAMK2N1 CSGALNACT1 LLGL2 KRT75 HTRA1 ATP1A1 TMEM43 PITPNA SOAT1 DNAH10OS ABC13-47488600E17.1 PRKCA
SND1 SLC25A29 MRAS PRICKLE4 CCDC85A SLC25A16 TP53INP1 GBP2 BAK1 MROH6 DAPK3 NOS3 CELSR2 SYPL1 HSPG2 IRS1 TMX1 KLHL2 F5 PAQR4 SAMD4A GLYATL1P2 DSG2 HERC3 PMAIP1
SYTL2 CD163L1 KRT80 PPP2R5B DPYSL2 PHTF2 PRKAR2A TMEM41B USP33 NR4A1 SNN GALNT2 SH3PXD2B THBS1 CHRNA2 ATP2B4 TLCD5 LAPTM4B PCLO LAMB3 RASSF2 GNS REEP3 MAPT IYD
MAPK11 CD59 RBBP7 TMBIM6 ACAD8 RPS6KL1 SCRN3 SLC16A14 TK2 TMEM109 PDCD6IP RTN1 ERRFI1 GPNMB FAM135A HIPK3 SYNGR3 CERK INSIG2 PTPRJ ITPR3 B4GALT5 ITGB1BP1 RAB3B RAB11FIP1
LANCL1 BLOC1S6 HPS3 AHNAK2 SIDT2 MTMR12 COL17A1 TUBB3 CTNNA2 CDC42SE2 RP11-1198D22.1 NAP1L3 CDKN2B GRIN3A RAB5IF MAPK8IP2 IMPA2 SLC35A4 ELFN2 SFT2D1 SAR1B CDC23 PHLPP2 MICAL1 VASH1

Down-regulated or lower (249):
UBQLN2, AKTIP, ITGB1, POGZ, TAF9B, SLITRK6, CDV3, ADAM9, BABAM2, MEX3A, PDCD4, MTRNR2L12, ZNF680, SDC4, COX20, RDH11, UGT2B15, AL589743.1, MYCBP2, PTPRR, STEAP1, TMTC4, HYOU1, FKBP10, BANK1,
MBNL3, ASMTL, GOLM1, PURB, PPTC7, ANAPC13, JAGN1, DDC, TOMM34, EBPL, ADSS2, ATP5MC2, ZBTB33, NDUFB2, DCAF16, PARP8, FAM114A1, ACP3, ALDH3B2, ASPH, CFAP263, HK2, CFAP36, SLC25A30, PPP3CA,
SLC30A7, PRKAA1, FN1, TMTC3, NUCLEOLIN, TUB, SSR1, KIAA0232, STRBP, XPR1, PALMD, ACSL1, BMPR2, SLC35F5, TMEM165, PEBP1, PLGRKT, PAICS, KIF5C, ALDH9A1, ERGIC1, TMED7, KIAA1217, FAR2P2, FAR2P1,
DDX21, UGT2B17, MAP9, PLEKHH1, ARL5B, UBR7, SLAIN1, PPP2R1A, H2BC21, FAM168B, ASXL2, DNAJC11, APPL1, ETV1, PCDHGB1, SLC16A9, ACADSB, MAP7, GTF2E2, EFNB2, WSB2, STEAP2, EDEM1, COPG2, ALB,
SLC38A1, RIPOR2, SLC10A7, WDR43, ME1, RAP2A, TDRP, EIF2S3, WAC, ADAM10, FOLH1, PRKACB, CERT1, LRRC58, LYPLA1, DTNB, ELOC, PARK7, GSKIP, TUBB4A, EIF3B, AP3M1, PIK3R3, AK3, BRMS1L,
RNF114, GALNT1, AP1G1, MIB1, NETO1, TMEM123, LGMN, AIG1, ANKRD52, PDHB, PRKAR1A, EFCAB14, NIPSNAP2, ABLIM1, ZNF462, ATP2A2, CCNK, BAG5, E2F3, TBC1D4, ADAM7, GRSF1, MRPL30, GPX4, NOTCH3,
VOPP1, HSPA4L, RAB8B, POTEI, ABHD3, R3HDM1, AIF1L, GOT1, FECH, PRUNE2, GNB1, TNPO1, ATOSA, PGGT1B, ALDH1B1, TLL1, DHCR7, EMC1, PEX11B, TFPI, RP11-382M14.1, ARG2, FITM2, IPO5, NRBF2,
TLK1, KRABD5, HERPUD1, BLTP3A, HINT3, DESI2, CYP4F62P, MED1, TPM4, RAD23B, ARK2N, TMEM64, PPP2R2A, SLC12A2, COL5A2, TYW2, ALDH6A1, PABPC4, IMPDH2, DUXAP9, CCNG1, LZIC, DGKH, PIGN, ATXN10,
MYC, HIGD1A, CALM1, ASAP1, CADPS2, AK4, MMP10, CCNI, INPP4B, MIGA1, KLHL1, ARHGAP32, SCD, SERINC5, DSC2, KCNU1, MORF4L1, SLC16A1, WDR82, HSPA5, TAB3, ATP8B1, DENR, DECR1, MYO1B,
NRAS, SINHCAF, CHURC1, EMC4, ZDHHC20, BCL9, ZMYND11, NEK6, TAF7, SPRY1, TFAM, SLC45A3, COX7A2L, FRS2, SESN1, HSPA13, PRDX1, ATXN1, ADGRG6, SMIM14, TMEM181, WASF3, MCL1, CHD3

Gene set: Regulartory Hnrnpl Larp Lncap GSE72842 2
Study: GSE72842
